Organism: Homo sapiens
Source: Harmonizome dataset CMAP Signatures of Differentially Expressed Genes for Small Molecules
Set type: small molecule perturbation
Association: gene-small molecule associations by differential expression of gene following small molecule perturbation
Measurement: gene expression by microarray

Increased expression (100):
- SLC1A7 (solute carrier family 1 member 7)
- CLCN4 (Cl-/H+ antiporter 4)
- SPOCK2 (SPARC (osteonectin), cwcv and kazal like domains proteoglycan 2)
- HIVEP3 (HIVEP zinc finger 3)
- CASP4 (caspase 4)
- CD79A (CD79a molecule)
- IL21 (interleukin 21)
- SCN10A (sodium voltage-gated channel alpha subunit 10)
- AEBP1 (AE binding protein 1)
- GSTA3 (glutathione S-transferase alpha 3)
- SDHD (succinate dehydrogenase complex subunit D)
- EGR3 (early growth response 3)
- SPRR2B (small proline rich protein 2B)
- NAB2 (NGFI-A binding protein 2)
- HIPK3 (homeodomain interacting protein kinase 3)
- TEX41 (testis expressed 41)
- SIGLEC7 (sialic acid binding Ig like lectin 7)
- MPZ (myelin protein zero)
- KRT9 (keratin 9)
- MAFF (MAF bZIP transcription factor F)
- TEDAR (terminal epidermal differentiation associated RNA)
- IGFBP5 (insulin like growth factor binding protein 5)
- STAC (SH3 and cysteine rich domain)
- PLK3 (polo like kinase 3)
- CHAC1 (ChaC glutathione specific gamma-glutamylcyclotransferase 1)
- ESR1 (estrogen receptor 1)
- CDC42EP1 (CDC42 effector protein 1)
- ITM2C (integral membrane protein 2C)
- ASPN (asporin)
- ATF3 (activating transcription factor 3)
- SELPLG (selectin P ligand)
- CCND2 (cyclin D2)
- CRYBG2 (crystallin beta-gamma domain containing 2)
- MMP11 (matrix metallopeptidase 11)
- PKNOX1 (PBX/knotted 1 homeobox 1)
- NKX6-1 (NK6 homeobox 1)
- PSAT1 (phosphoserine aminotransferase 1)
- GSTT4 (glutathione S-transferase theta 4)
- ADAM12 (ADAM metallopeptidase domain 12)
- ZFP64 (ZFP64 zinc finger protein)
- CRMP1 (collapsin response mediator protein 1)
- MYBPC3 (myosin binding protein C3)
- FOS (Fos proto-oncogene, AP-1 transcription factor subunit)
- ANGPTL2 (angiopoietin like 2)
- H3C1 (H3 clustered histone 1)
- ARNT (aryl hydrocarbon receptor nuclear translocator)
- HLF (HLF transcription factor, PAR bZIP family member)
- STK11 (serine/threonine kinase 11)
- MUC3B (mucin 3B, cell surface associated)
- PLA2G2A (phospholipase A2 group IIA)
- EGR2 (early growth response 2)
- DBH (dopamine beta-hydroxylase)
- DYNC1LI2 (dynein cytoplasmic 1 light intermediate chain 2)
- INHBE (inhibin subunit beta E)
- PLSCR2 (phospholipid scramblase 2)
- TGFB2 (transforming growth factor beta 2)
- UCN (urocortin)
- CDK19 (cyclin dependent kinase 19)
- MYO9B (myosin IXB)
- SYN2 (synapsin II)
- CLDN17 (claudin 17)
- BBLN (bublin coiled coil protein)
- WSCD1 (WSC domain sialate O sulfotransferase 1)
- ZNF277 (zinc finger protein 277)
- LRRC8B (leucine rich repeat containing 8 VRAC subunit B)
- NR4A1 (nuclear receptor subfamily 4 group A member 1)
- TBX2 (T-box transcription factor 2)
- LARP6 (La ribonucleoprotein 6, translational regulator)
- OASL (2'-5'-oligoadenylate synthetase like)
- IFIT3 (interferon induced protein with tetratricopeptide repeats 3)
- PTPN7 (protein tyrosine phosphatase non-receptor type 7)
- UBOX5 (U-box domain containing 5)
- LAMP1 (lysosome associated membrane protein 1)
- PRR34 (PRR34 long non-coding RNA)
- FSTL3 (follistatin like 3)
- CHRNA2 (cholinergic receptor nicotinic alpha 2 subunit)
- PLCG1 (phospholipase C gamma 1)
- LAMC2 (laminin subunit gamma 2)
- GP1BA (glycoprotein Ib platelet subunit alpha)
- SPARCL1 (SPARC like 1)
- CALCR (calcitonin receptor)
- SLC7A11 (solute carrier family 7 member 11)
- FLRT1 (fibronectin leucine rich transmembrane protein 1)
- LRRC40 (leucine rich repeat containing 40)
- GOLGA8A (golgin A8 family member A)
- EYA4 (EYA transcriptional coactivator and phosphatase 4)
- ALDOB (aldolase, fructose-bisphosphate B)
- MAPRE3 (microtubule associated protein RP/EB family member 3)
- BTG2 (BTG anti-proliferation factor 2)
- HNRNPD (heterogeneous nuclear ribonucleoprotein D)
- LAMB4 (laminin subunit beta 4)
- C1QB (complement C1q B chain)
- ARVCF (ARVCF delta catenin family member)
- MMP17 (matrix metallopeptidase 17)
- SNTG1 (syntrophin gamma 1)
- SGCD (sarcoglycan delta)
- HGD (homogentisate 1,2-dioxygenase)
- RNASE4 (ribonuclease A family member 4)
- ZNF440 (zinc finger protein 440)
- GYPB (glycophorin B (MNS blood group))

Decreased expression (100):
- GPRASP3 (G protein-coupled receptor associated sorting protein family member 3)
- ACTL8 (actin like 8)
- SLC20A2 (solute carrier family 20 member 2)
- H4C5 (H4 clustered histone 5)
- GALNT12 (polypeptide N-acetylgalactosaminyltransferase 12)
- PLD2 (phospholipase D2)
- ZNF492 (zinc finger protein 492)
- TMEM183A (transmembrane protein 183A)
- ATP8B2 (ATPase phospholipid transporting 8B2)
- KYAT1 (kynurenine aminotransferase 1)
- NEK11 (NIMA related kinase 11)
- GRPR (gastrin releasing peptide receptor)
- ABLIM3 (actin binding LIM protein family member 3)
- SLC35C1 (solute carrier family 35 member C1)
- SAYSD1 (SAYSVFN motif domain containing 1)
- TFF2 (trefoil factor 2)
- HAMP (hepcidin antimicrobial peptide)
- HERC3 (HECT and RLD domain containing E3 ubiquitin protein ligase 3)
- FILIP1L (filamin A interacting protein 1 like)
- P2RY6 (pyrimidinergic receptor P2Y6)
- NPIPB3 (nuclear pore complex interacting protein family member B3)
- GFI1 (growth factor independent 1 transcriptional repressor)
- POMT2 (protein O-mannosyltransferase 2)
- TMEM121 (transmembrane protein 121)
- WDR25 (WD repeat domain 25)
- CFAP44 (cilia and flagella associated protein 44)
- MPP3 (MAGUK p55 scaffold protein 3)
- ALDH1A3 (aldehyde dehydrogenase 1 family member A3)
- PIK3R2 (phosphoinositide-3-kinase regulatory subunit 2)
- TGFBR1 (transforming growth factor beta receptor 1)
- LRP5L (LDL receptor related protein 5 like (pseudogene))
- TRIM45 (tripartite motif containing 45)
- CLIP4 (CAP-Gly domain containing linker protein family member 4)
- XDH (xanthine dehydrogenase)
- USP20 (ubiquitin specific peptidase 20)
- DIXDC1 (DIX domain containing 1)
- MORC3 (MORC family CW-type zinc finger 3)
- SLC12A8 (solute carrier family 12 member 8)
- TCHH (trichohyalin)
- CTDP1 (CTD phosphatase 1)
- ZNF484 (zinc finger protein 484)
- GMPR (guanosine monophosphate reductase)
- CUL9 (cullin 9)
- NT5E (5'-nucleotidase ecto)
- S100A4 (S100 calcium binding protein A4)
- TRIM21 (tripartite motif containing 21)
- PSD4 (pleckstrin and Sec7 domain containing 4)
- C5AR2 (complement C5a receptor 2)
- CPNE7 (copine 7)
- PARG (poly(ADP-ribose) glycohydrolase)
- ARPIN (actin related protein 2/3 complex inhibitor)
- HIRA (histone cell cycle regulator)
- B3GNT3 (UDP-GlcNAc:betaGal beta-1,3-N-acetylglucosaminyltransferase 3)
- ZNF574 (zinc finger protein 574)
- GAREM1 (GRB2 associated regulator of MAPK1 subtype 1)
- MICAL3 (microtubule associated monooxygenase, calponin and LIM domain containing 3)
- CENPQ (centromere protein Q)
- PITX2 (paired like homeodomain 2)
- ZNF750 (zinc finger protein 750)
- F3 (coagulation factor III, tissue factor)
- CYP1A1 (cytochrome P450 family 1 subfamily A member 1)
- SLC3A1 (solute carrier family 3 member 1)
- SRD5A3 (steroid 5 alpha-reductase 3)
- BAG4 (BAG cochaperone 4)
- ROBO1 (roundabout guidance receptor 1)
- CCT6B (chaperonin containing TCP1 subunit 6B)
- H4C1 (H4 clustered histone 1)
- KPTN (kaptin, actin binding protein)
- BPGM (bisphosphoglycerate mutase)
- SLC38A12 (solute carrier family 38 member 12)
- F2R (coagulation factor II thrombin receptor)
- LOC390998
- TIGD6 (tigger transposable element derived 6)
- TTLL1 (TTL family tubulin polyglutamylase complex subunit L1)
- JHY (junctional cadherin complex regulator)
- TRIM66 (tripartite motif containing 66)
- INO80D (INO80 complex subunit D)
- PDE6C (phosphodiesterase 6C)
- CRIP1 (cysteine rich protein 1)
- TPCN1 (two pore segment channel 1)
- ELOA2 (elongin A2)
- ASAP1-IT1 (ASAP1 intronic transcript 1)
- ARSB (arylsulfatase B)
- LINC00597 (long independently transcribed non-coding RNA 597)
- PRODH (proline dehydrogenase 1)
- CHST7 (carbohydrate sulfotransferase 7)
- CD34 (CD34 molecule)
- SNTA1 (syntrophin alpha 1)
- CBX8 (chromobox 8)
- PIGQ (phosphatidylinositol glycan anchor biosynthesis class Q)
- GRB7 (growth factor receptor bound protein 7)
- MINDY1 (MINDY lysine 48 deubiquitinase 1)
- PPP1R3C (protein phosphatase 1 regulatory subunit 3C)
- GLI3 (GLI family zinc finger 3)
- ZBTB22 (zinc finger and BTB domain containing 22)
- MBIP (MAP3K12 binding inhibitory protein 1)
- GUSBP3 (GUSB pseudogene 3)
- LZTS3 (leucine zipper tumor suppressor family member 3)
- RASSF8 (Ras association domain family member 8)
- MRPL41 (mitochondrial ribosomal protein L41)

Set: testosterone-5636
